Set: EGR1
Species: Homo sapiens
Database: Enrichr library LINCS L1000 CRISPR KO Consensus Sigs
Set type: genes differentially expressed after knockdown, knockout, mutation or overexpression of the named gene
Resource: https://maayanlab.cloud/sigcom-lincs/#/Download

Up-regulated or higher (243):
SCGB2A1, CAPG, PLXNA2, CXCL13, CACYBP, XPNPEP1, GRIA2, PLIN2, TTC39A, ABCA8, LTF, COL5A2, BCAS1, RGS4, PALLD, ARHGAP29, C3AR1, FKBP14, SNAP25, PRNP, CTTN, SIDT2, MKNK2, MTUS1, SLC19A2,
MAFB, OLFM1, MAG, RTCA, C1QA, CD14, F3, PHLDA2, ZDHHC7, PPM1H, MBP, SPARCL1, SLC31A2, ZNF652, TMEM176A, STMN2, PIR, SLC39A6, MAPK13, EFHD1, ZBTB38, LGALS3BP, MGP, ZKSCAN1, GPRC5A,
TPD52, RND3, ADCY1, KRT18, SERPINA1, PUDP, MS4A4A, NAT1, HNMT, ZFP36, P2RX5, SUCO, CCL20, TMEM176B, SOX9, BEX1, COQ8A, TIGAR, ENPP1, TENT5C, S100A4, LSM5, CYP1B1, MDM2, MICAL2,
TIMM17B, ENC1, ELF5, SLN, ITGAM, PLXNC1, HEY1, POSTN, FRMD4B, CASP2, TBC1D9, ARPC1B, CDV3, TMBIM1, HSPA2, NUPR1, PIEZO2, ARHGEF3, CLIC3, TPPP3, TCTA, NEFH, CKS2, RTN2, DCN,
ADGRF5, SFRP4, GALNT3, HSPH1, CAPN3, ARL6IP5, STC2, SAT1, NEFM, SMS, SYNE1, GCH1, SELENOT, LGALS3, ALDH1A1, WIF1, EDNRA, FBN2, COA3, ZNF91, ZNF395, BAMBI, CD163, GATA6, RNASET2,
A2M, ASAP2, SMAD7, EPCAM, SLC2A6, CTSB, ATP6V0E2, KRT20, LPAR1, SERPINE2, RRAGA, TBX2, LRRFIP1, RGS5, AGT, DST, PLOD2, HSBP1, KRT19, MMP1, METRN, NUTF2, C1QB, CILP, RFTN1,
ACP5, HSPB8, FIS1, GATA3, VSIG4, TNFAIP3, SMURF2, GPX2, TAGLN, PDZD8, BTG2, ARPC3, KCTD12, FTH1, KLF4, FRS2, PHLDA1, NUDT4, PTP4A1, FILIP1L, MAF, KCNE4, ELOVL1, PLAAT4, GLIPR1,
ABCA1, MFAP3L, ARHGDIB, KIF1A, VAV3, AMIGO2, GPR137B, PLK2, LUM, AREG, SERPINA3, ANKRD11, PCYOX1, SHTN1, FXYD3, ASPN, PLEKHB2, CHI3L2, LXN, TSPAN8, MET, MORC4, FAIM2, IRS1, IFRD1,
IER5, HOXB6, CHGB, GLUL, CD44, DLK1, DKK1, CGRRF1, HSPA5, CPB1, COG7, SAMD4A, ADAP2, RGS1, PLPP2, CSRP1, PCSK1, RCAN2, MPPED2, RBM34, SERPINA5, LAMB1, DNM1L, CPM, AVIL,
NEU1, HSPA1A, RAI14, IFI6, CYBB, CDH1, VEGFA, THBS1, CTSH, CA12, SNAI2, MAP1B, SPR, PDK3, IGF2BP3, NAV3, SLC35D2, PMP2

Down-regulated or lower (242):
ACADM ACP6 ACSL4 ADAM10 ADAMTS3 AK4 AKAP8 AKR1B10 AKR7A2 AKR7A3 ALDH3A2 ALDH3B2 ALDH5A1 APOA1 AQP3 ASF1B ASS1 ATP2B4 AZU1 BAG1 BASP1 BAX BEX3 BID BRD4
BTG3 CALML3 CAMP CANX CBS CCDC47 CCNF CD200 CD36 CD40 CD8A CDC23 CEP57 CHEK1 CHI3L1 CHRDL1 CIT CLC CLINT1 CLTB CNOT8 COL7A1 CPA3 CRIP2 CSGALNACT1
CST6 CSTA CXADR CXCL1 CXCL5 CXCL6 CXCL8 CYB5A CYP4F3 DBN1 DCK DHCR24 DIAPH1 DLST DNMT3A DPYSL3 DSG1 DUOX2 DUSP22 EAPP ECI1 EIF3K ELANE EMP2 EPHB6
ETF1 FABP6 FADS1 FAF2 FAM117A FASN FBXW11 FCER1A FEZ1 FGFBP1 FHL1 FKBP11 FST GABRP GALNT14 GAPDH GDPD5 GNG11 GPC4 GREM1 GSTZ1 HDC HEBP1 HIGD2A HLA-C
HLA-DPB1 HLTF HMG20B HMGCS1 HMMR HNRNPA0 HNRNPAB HS2ST1 HYOU1 ID4 IFI44 IL1RN IMPA2 IRAK3 JCHAIN KIF20A KLK10 KLK11 KLK5 KLK7 KLK8 KRT1 KRT13 KRT15 KRT5
KRT6A KRT6B LCN2 LEPR LMAN2 LMNB1 LMO4 LPL LY6D LY6E LY75 MAPKAPK2 MAT2B MFHAS1 MGAT4B MICALL1 MME MMRN1 MNDA MPO MS4A3 MSMO1 MST1 NDFIP1 NDUFV1
NETO2 NHP2 NMT2 NMU NOP16 NPM1 NRGN NUSAP1 NXN OLFM4 ORC1 PCMTD2 PDLIM4 PDZK1IP1 PER3 PHB2 PI3 PIK3CD PLCB1 PLK1 PPL PPP3CA PRG2 PRKAR2B PROM1
PRTN3 PSIP1 PXDN RAB13 RAD51AP1 RBM8A RBPMS RCN1 RIPK4 RNF130 RNPS1 RPS6KA2 RRM2 RRS1 S100A12 S100A2 S100A7 S100A8 S100A9 SC5D SDC2 SERPINB2 SERPINB3 SERPINB4 SHB
SLC1A1 SLC22A4 SLC25A1 SLC25A14 SLIT3 SMAD1 SOCS2 SPINK5 SPON1 SPRR1A SPRR1B SPTSSA SSBP2 SSBP3 STAT3 SYNE2 TCEAL9 TCF4 TFAP2C TKT TLE4 TM4SF1 TM4SF20 TMED9 TMEM45A
TMPRSS3 TMSB15A TNC TNFAIP2 TNFAIP8 TNIP1 TPSAB1 TPSB2 TRAP1 TUBB6 TYRP1 U2AF1 UBR7 VPS72 WDTC1 YBX3 YWHAE
